Penicillamine-852 mg/kg in Water-Rat-Liver-5d
Rattus norvegicus, Enrichr library DrugMatrix

Set type: genes differentially expressed in rat or human cells and tissues after a compound
Resource: https://ntp.niehs.nih.gov/drugmatrix/

Up-regulated or higher (296):
Lypla1, Pole4, Icam1, Lyplal1, Tmem147, Acadm, Golga7, Tsen34, Mrps35, Naxd, Mrps5, Phb2, Ibsp, Ephx1, Ppp1cb, Hadh, Psenen, Bcap31, Cycs, Rps6, Hsd17b2, C1qbp, Rida, Aasdhppt, Snx3,
Pcbp1, Rps5, Atp6ap2, Pianp, Clp1, Popdc2, Cpt1a, Uqcrh, Osgin1, Ccs, Dhtkd1, Pecr, Clta, Farsb, Pacc1, Acaa2, Cisd1, Itih4, Esd, Pon1, Fcf1, Dnaja2, Snx2, Selenof, Plpp5,
Fth1, Arf4, Psmb4, Vdac3, Hspe1, Ankrd13c, Cyp2c11, Nme2, Micos10, Btf3, Dennd5a, Higd2a, Cdv3l1, Serpina3c, Isca2, Tm9sf2, Zc3h15-ps3, Pbld1, Cnppd1, C1qc, Alb, Use1, Rbm3, Rpl6, Ei24,
Timm23, Sorbs1, Lypla2, Arg1, Rnd2, LOC679725, Mrps30, Tmem134, Ebpl, Cpb2, Pfdn1, Churc1, Ccl22, Mphosph8, Uba2, Tmem11, Clu, Ndufs6, Akap4, Rexo2, Cth, Hypk, Echdc2, Rps3a, Acox2,
Scp2, Snrnp27, Apoa2, Zfand6, Jade1, Vdac2, Pyroxd2, Nlgn2, Pfdn5, Pold4, C13h1orf115, Ddx27, Ndufb5, Acat1, C4bpb, Mat2b, Acsl4, Rbis, Ang, Hdip1, Shfl, Chmp5, Aadat, Rnasek, Ugdh,
Snrpel1, Foxa3, Pcca, Snw1, Rab29, Ammecr1l, Tcp1, Nipsnap3a, Hacl1, Serpina3n, Dusp7, Aadac, Tram1, Mrps25, Clpx, Timm8a1, Glod5, Sar1b, Sdhd, Stard7, C5l1, Cyp2c6, Cyp2c22, Mrpl53, Lamtor2,
Cnot10, Pc, Adora3, Lcat, Commd5, Hmga2, Zeb1, Rnase4, Ptpn11, Hmgb1, C2, Sephs2, Vmp1, Abcb11, Glyatl2, Myo1b, Tbca, Serpina7, Atp6v1f, Prelid1, Man1a1, Mrps28, Bri3, Selenoh, Rps17,
Erlin1, Rmnd5a, Nrep, Cept1, Zfp330, Zfp638, Akr7a3, Hnrnpk, Gch1, Tmed10, Srd5a2, Atp5f1c, Rab5if, Lsm5, Mrps33, Cyp3a23-3a1, Atp5f1a, Lrp11, Ran, Decr1, Glul, Adhfe1, Psme2, UGT1A6, Nop10,
Atg12, Asgr1, Mpc1, Mgst1, Serpina10, Dync1i2, Auh, Cstb, Trappc13, Ubl3, Glrx3, Sec11a, Nfe2l2, Rbbp7, Slc30a9, Gsta2, Rnf128, Mrps7, Itih3, Tgoln2, Slc10a1, Nlrp6, Sdhb, Ppcs, Gc,
Abhd2, Eef1b2, Cfi, Cyp1a2, CES5, Cyp3a18, Rnf130, Ufsp2, Brk1, Tceal8, Selenop, Mcee, Rps7-ps20, Map2k5, Gsr, Gtf2h5, Lgals8, Park7, Tmem183a, Cib1, Sdcbp, Timm10, Sqor, Rpl35a, C3,
Apoa5, Capn6, Tomm22, Tmem256, Psma2, Polg2, Dynll2, C5h1orf50, Havcr1, Rcl1, Sds, Ctsh, Rps8, Mrpl41, Ndufs2, Pnp, Pgam1, Plpbp, Ciao2b, Fmo3, Pnpla2, Fabp7, Aldh6a1, Hao2, Fmo5,
Apoe, Krcc1, Suclg1, Hsbp1, Pabir1, Slc38a3, Slc37a4, Cdo1, Emc3, Serp1, Rps11, Txnip, Tmem50a, Atp6v0b, Smpdl3a, Nit2, Cops9, Snrpb, Mrfap1, Tacr1, Nqo1

Down-regulated or lower (304):
Abcc6 Abcf1 Acaa1b Acad8 Acadl Acads Acly Acp2 Acsl1 Acss2 Acta2 Acyp1 Adh1c Adipor2 Adra2b Aif1 Aifm1 Akr1a1 Alcam Amacr Anapc2 Apcs Apoa1 Apoc1 Araf
Arap1 Arhgef19 As3mt Asic3 Aspg Tat Atp2b1 Atp5mc3 Atp5po Azgp1 Baat Bkgd Bsg Btg2 C4bpa C9 C9h2orf69 Ca3 Canx Cavin3 Cbs Ccl6 Ccng1 Cd302 Cdc50a
Cdip1 Cela1 Cideb Clec4f Coa5 Col18a1 Comt Copb2 Copz1 Cox7b Cp Creg1 Creld2 Crem Crot Csad Csrp1 Ctdsp1 Ctsc Cuta Cxxc5 Cyp2a2 Cyp2e1 Cyp2f4 Cyp4f6
Cyp51 Dcxr Ddx6 Desi2 Dgat2 Dmgdh Dnajc3 Uox Dohh Ebp Echs1 Eef2 Egfr Ehhadh Eif3a Eif4g2 Eif5 Emc10 Enpep Enpp3 Etf1 F10 Fabp1 Fads1 Fads2
Fah Fahd2a Fasn Fbp1 Fbxw5 Fetub Fgb Fh Flna Fos Ftcd G6pc1 Gadd45a Gck Gclm Gda Gdi2 Ghdc Gjb1 Gls2 Gnmt Grpel1 Gstt3 Haao Hal
Hp Hrg Hrk Hsd17b6 HSD3B Hspa5 Hspa8 Hspb8 Idi1 Igfbp3 Insig2 Itm2c Katnbl1 Kcna2 Kdelr1 Kdelr2 Khk Klf9 Kmt2b Kynu Lamp2 Ldha Ldhal1 Lman1 LOC100125365
LOC120101643 LOC366772 LOC498277 Lrp1 Lyar Lyve1 Mal2 Man2a1 Mat1a Med11 Mpp1 Mpst Mrpl15 Mrpl16 Mrpl18 Msmo1 Msrb1 Mvd Mvk Mxd4 Myh9 Naxe Ndufb8 Nedd4 Nedd8
Nfib Nherf1 Ninj1 Nptxr Nr1h3 Nsdhl Orm1 Otc P4hb Papss2 Pck1 Pdia3 Pdia4 Pdlim5 Pemt Pgap6 Pgrmc1 Phlda3 Pigr Pitpnb Pklr Plcg1 Plg Plpp3 Pmvk
Pnrc1 Ppa1 Ppp1cc Ppp1r3c Prdx2 Prdx4 Prkd3 Proc Prodh1 Prodh2 Psma4 Psma6 Psmb3 Psmc2 Psmd4 Pttg1ip Pxmp2 Rack1 Rai14 Rarres2 Rbm8a Rdh11 Retsat RGD1309362 RGD1565157
Rpl10a Rpl18 Rpl23 Rpl32 Rps10 Rps15 Rpsa Rrp7a Sars1 Sc5d Sdc2 Sdf2l1 Sec22b Selenow Septin9 Serpina3m Serping1 Sert1 Shmt2 Sigmar1 Slc22a18 Slc22a7 Slc25a10 Slc25a25 Slc27a2
Slc34a2 Slc38a4 Slc7a9 Smad5 Smim7 Snrnp25 Sod1 Sparc Spon2 Spp2 Srd5a1 Ssr3 Stac3 Stard10 Stat2 Stt3b Sub1 Sult1a1 Sult1e1 Sult2a1 Sumo3 Tagln2 Tle5 Tln2 Tmbim6
Tmed7 Tmed9 Tmem176a Tmem205 Tmem53 Tmem97 Tollip Top1 Tor1aip1 Tpt1 Tsc22d1 Tsku Tst Tubb4b Txn1 Ube2b Ubqln1 Ugt2b15 Upb1 Urah Uso1 Vkorc1 Vtn Wbp1l Wfdc2
Yipf1 Yipf5 Zfp36l1 Znrf1
